# BRD-K18189580

Organism: Homo sapiens
Source: Harmonizome dataset LINCS L1000 CMAP Chemical Perturbation Consensus Signatures
Set type: small molecule perturbation
Association: gene-small molecule associations by differential expression of gene following small molecule perturbation
Measurement: gene expression by L1000 assay

Increased expression (168):
LSS, NFKB2, HSPA5, HSP90B1, HYOU1, DNAJB2, NRCAM, PDIA4, SCD, P2RX4, DHCR24, ATXN2L, PCK2, P4HB, SEL1L3, COPG1, L1CAM, SDF2L1, CDK2AP2, KATNB1, DHCR7, HMGCS1, HERPUD1, HIP1, ECE1,
DNM2, ST6GALNAC4, SPTBN1, MVP, RNASET2, SH3GLB2, RABAC1, MBNL2, PLOD3, ATP13A2, PBXIP1, PDGFA, ASAP3, GMPPA, CALR, TLE3, CDC37, MGLL, FDFT1, FASN, IGF1R, HSPA6, PDIA6, GRK5, CBS,
PDZK1IP1, ZDHHC24, SLC2A6, FADS1, PSEN2, RHBDF2, MICAL1, PPDPF, PAPSS2, TM7SF2, SEZ6L2, PER1, EEF1A2, SYNGR2, TMEM259, MKNK2, CNOT3, PEG10, ST6GAL1, PRPF31, PGAP6, DDIT4, MEGF8, WBP2, ATP2A2,
NUCB1, RRAD, FZD2, CRELD2, NEDD9, PIGR, FDPS, NAGA, TMEM131L, DDX49, CERS4, EPRS1, DBNDD1, IRF7, PLD2, SLC46A3, PPIB, ARFIP2, TPD52, IRGQ, SLC39A8, SERINC3, SGSH, CYB561, PLOD1,
SEC63, TNNC1, PNPLA6, POR, MBOAT7, MXD4, RRAS, PTPRE, PRKACA, XBP1, TMEM97, SMARCAL1, PRSS12, CHPF, MANF, MCOLN3, GSN, GPC1, EZR, NEFM, NUDC, PPP1R15A, MLEC, TOP6BL, DUOX1,
IRF4, GTF2F1, STMN3, SQLE, ACTMAP, SPTAN1, BAG3, CTSD, GALNT2, SSR4, BAZ2A, INO80B, SLC6A9, RPS6KA2, DBP, DTX4, HTATIP2, TNIK, FADS3, TAF10, DNM1, SLC26A6, GBA1LP, SGCE, DDOST,
HEG1, CACNB3, MAP4, ANXA2, MTUS1, ECHDC3, EIF5A, ADAM19, GOLGA2, GNB2, HDC, DOCK2, BEX4, COQ4, CREB3L2, LTBR, ALDH1A3, LGALS1

Decreased expression (251):
TMEM11, TTC4, COPS3, PRRX1, POLR3K, KIF18B, SEPTIN7, DEK, RERGL, NGDN, NOL11, SGCB, POLD3, UNC50, MLX, SRSF3, AKAP10, FERRY3, ERI2, THAP1, PSMA4, RFC4, DRG1, MAGEA8, CCNB2,
MED21, CENPN, ZCCHC10, NIF3L1, MSL1, BLTP3B, ZBED5, HOXA10, SRF, DGKI, E2F6, TDP2, ZSCAN12, RRM2, GPN1, TAT, MIOS, CDCA8, ELSPBP1, ZNF184, RMI1, FBXO5, ETF1, SMCHD1, DTWD1,
CRBN, RAB23, DGKB, TRMT13, ARHGAP11A, BAG5, ATP5MJ, COLEC10, PDE10A, PPP2R3C, PRPSAP2, METTL4, PPP1R8, CYP4F3, ROCK2, MED27, PRDM10, VAMP4, ANAPC10, ZNF35, ASNSD1, RBL1, NDC80, HAS2, HGFAC,
TIMM8A, NME8, STXBP3, KIF15, CMC2, PUS3, MFAP3, ZNF45, ZNF76, CDK1, DUT, ZNF180, MAP2K4, ZWINT, ZBTB14, RPL37A, CSTF1, ZNF518A, BTBD3, KIF4A, POLR3B, RP2, UBE2C, HMGN4, RANBP6,
GABRA4, HOXD11, CDC27, ZMYM1, MRPL35, DSCR4, TPMT, CLASP2, ATAT1, ZMPSTE24, CTSK, MORF4L1, SNHG32, RGS13, PAK1IP1, CCNB1, NXT2, DENND1B, CCN6, TFEC, CDC5L, EIF1AX, AURKA, RRP8, KLHL20,
RACGAP1, PCNX4, IGFBP1, SPP1, DEPDC1, DCLRE1A, METTL18, RAN, CDKN2C, GPNMB, ASH2L, ZNF280D, SLC25A17, TEX30, SNRNP35, PPP2R5C, MRS2, AKAP8, MTO1, WTAP, COPS4, PARPBP, ASTE1, GMNN, NRN1,
GAS1, NSL1, TRIM27, KATNBL1, NUP54, CBX3, SLC27A5, DPY19L2P2, TWF1, ALDOC, DLGAP1, USP1, NUDT1, TBK1, PFDN1, RLIG1, DHRS7B, TMX1, ATF1, ABCC9, ZNF200, INTS14, PPP4R3B, ADAM7, ZNF267,
PFDN5, KANSL2, ZNF410, CDYL, ANGPTL2, ULK2, TTI2, PKDREJ, RPL41, STRN3, IAPP, FNTA, UBE2V2, DCUN1D1, DLG2, EIF3H, ZFP37, UTP18, VEZF1, RRM1, UBE3A, MAK16, SOCS5, NAB1, PLK4,
PSMB2, EXOG, LCMT2, SERPINA4, ZNF107, ATP5MG, HNMT, ING3, SPDL1, FEM1B, GPATCH4, DNAJC24, SMC2, LIPT1, FAM162A, IFNG, PBK, LSM6, PHF14, CDC23, AIM2, TIPIN, PAXIP1, TOE1, TCEAL1,
RBM23, PIN4, TAF7, EEF1E1, CCNE2, RAE1, ZNF248, TYW2, GLMN, AIRIM, LEMD3, CDC7, NAA50, EXO5, SLC14A1, ANXA10, CEP135, FADD, ZNF84, SRSF5, ARSB, SNRPG, CENPQ, ICE2, MTHFD2L,
FANCE
